PHYKPL
Homo sapiens, Harmonizome dataset LINCS L1000 CMAP CRISPR Knockout Consensus Signatures

5-phosphohydroxy-L-lysine phospho-lyase. This is a nuclear gene encoding a mitochondrial enzyme that catalyzes the conversion of 5-phosphonooxy-L-lysine to ammonia, inorganic phosphate, and 2-aminoadipate semialdehyde. Mutations in this gene may cause phosphohydroxylysinuria. Alternative splicing results in multiple transcript variants. [provided by RefSeq, May 2013] (NCBI Entrez Gene Database, 85007)

Link: https://ncbi.nlm.nih.gov/gene/85007
Set type: gene perturbation
Association: gene-gene associations by differential expression of gene A following perturbation of gene B
Measurement: gene expression by L1000 assay

Increased expression (249):
ID1, SIRT3, SNAP25, BMP2, NEFH, CAV1, LMO3, CACNA2D2, ID3, CDCA4, LPCAT1, CXCL14, VWF, CD320, DNAJA3, HMGB1, ADIRF, FHL1, RPS4Y1, MGP, PCP4, PCDH9, PLK1, DHDDS, ATP1A2,
SFTPD, H1-0, TBX2, MYBL1, SFTPC, SFTPB, GPC3, ELN, AKR1C2, RGS5, SLC38A1, BEX1, PLVAP, PGGHG, ADI1, TARP, GPX3, KCNK3, PON3, EPHB2, PBX3, AUTS2, TGFB1, SFTPA2, STK10,
PTGS2, CPE, HMGCS1, MMP2, CEP15, TSPAN13, ARPP19, PCDH17, RCAN2, MFAP4, BRD4, SPARCL1, FRZB, MPZL2, MAOA, COL4A3, CBX5, KIF20A, AKR1C1, CDO1, PLPP3, PRDX2, TFPI, SC5D, LMNB2,
MEOX2, MT1E, KIF18B, AP2M1, NIT1, BSG, TECR, CTSZ, CLEC3B, TGFBI, SH3BGRL3, FLRT3, TPSAB1, GNAS, GRK5, PGD, TBC1D31, ABLIM3, IGFBP4, CCDC92, ADGRF5, NEFM, DDR2, NDNF, ARNT2,
ABHD6, PNPLA6, GSTM3, GJA1, RTN1, G6PD, PGC, CUX2, GSTT1, TNC, CADM1, NFIC, APOLD1, SHMT1, KCNJ16, INHBB, RTN4, CRIP2, TCF7L1, ADK, CDH5, GTSE1, BASP1, ARID1A, PPP2R5E,
CD8A, H1-10, IPO5, PCSK1, PGRMC2, EHD2, ARG2, SNRPA, IMPA2, SOX11, CHST2, ADGRL2, SEC62, PRPF4, NKX2-1, CALCB, PDE4A, PCDH8, DCLK1, OPN3, NTRK2, HOPX, PDE4D, KIF22, TLE2,
PRKDC, PAX6, LIMCH1, LDOC1, INA, PAFAH1B1, HSPA13, NETO2, MAN2A1, SEPTIN10, SGSM2, ABHD17A, P3H2, AQP1, NT5DC2, TUBG1, RNF128, CAPZB, LCP1, OIP5, ACTC1, FOXF1, ZBTB20, SETBP1, HYOU1,
NUCB1, MT1M, EZR, FBN2, PKIA, CYB5A, SCD, CTBP1, RASL12, POLR2L, LRRN3, DVL1, OLFM1, PLA2G2A, CLDN5, AURKAIP1, FASN, ALOX15B, PPP1R1A, APLP2, CHGB, SERPINI1, ENPP2, EDNRB, STOM,
DEFA5, MCTP2, SLCO4A1, MET, APMAP, MGLL, REEP1, L1TD1, TRMT5, IGFBP6, CA2, HNRNPR, IL13RA2, TPBG, FGFR3, GZMB, RASIP1, PTCH1, ZNF423, TSPO, KIF11, SCGB1A1, SEC14L1, TMEM259, CAV2,
ORC1, FGFBP1, ICMT, RIDA, JCHAIN, THBS4, MID1, RXRA, MTCL1, DHCR24, PPP1R13B, NFIB, ADAMTS3, PPL, PHACTR2, CAAP1, PCBP2, PMM2, TIE1, CIT, NRGN, ANGPTL4, SV2C, CD93

Decreased expression (249):
IFI27, SCGB2A1, XIC, PROM1, THBS2, TNFAIP3, MX2, VNN1, ATF3, KLK10, TCN1, CSTA, C3, GAS1, GATA6, THBS1, CCL20, COL11A1, LCN2, PITX3, MYB, BHLHE41, BIK, GPNMB, MMP11,
DCN, WT1, CXCL8, COL10A1, NFKBIE, WASHC4, EGR3, RTP4, SLC44A4, AMIGO2, CLDN10, SFRP4, GUCY2C, RAMP1, KLK11, EVI2A, IKBKE, DUSP10, BAMBI, IER5, TRIM22, LY96, RSAD2, TOX3, RGS4,
SRPX, IFI6, SERPINA5, HERC6, PDGFRA, BCL2A1, ESR1, C1S, DDX11, SGK1, IFIH1, HNMT, TSPAN1, DSP, MFAP5, DIPK1A, MUC16, PEG3, MITF, GABRP, IL6R, PRAME, IFIT1, GRAMD2B, PODXL,
HSPA1A, PLXNC1, RIPK2, MAFF, UBE2L6, MYRF, ISG15, TFF3, CDKN1A, LY75, KRT23, PPP1R15A, OAS2, ISG20, CEBPA, SERPINA3, TRIM38, SORL1, CMAHP, PRSS21, COG7, TUBB2A, SNHG32, IFI16, BIRC3,
EMX2, RAB11FIP1, TNFSF10, EHF, EFNA1, ECM2, HERC5, RIGI, ASPN, IFIT3, EIF5, ISLR, TNFRSF10B, PALLD, CTSK, TDRD7, RGS10, KCTD12, SAMHD1, IRF7, GMDS, FYCO1, SERPINF1, GPR137B, S100A7,
XAF1, SP110, MX1, NUPR1, TUFT1, SAMD9, PLAU, DNAJC12, LY86, SORT1, DDX42, GDF15, ACTA2, OPTN, NT5E, VCAN, HEPH, SP100, GCH1, MARCKS, TMOD1, STX3, HMOX1, DLK1, SAT1,
RRAGD, GREB1, CPVL, DEFB1, APOL1, ZC3H12A, LMCD1, HLA-DRB1, F2RL1, CD83, ALCAM, JAG1, P4HA1, HAL, ESRP1, MAFB, COQ8A, YTHDF1, SLC38A2, HTR2B, CEL, WFDC2, KLK8, SCGB1D2, SNAI2,
TFAP2C, IFI44L, MAGEA3, MPO, IFRD1, C21orf91, P4HA2, OSR2, B3GNT2, CYBB, TMPRSS4, CFB, SSPN, ALOX5AP, PDGFRL, HSPB1, PLEKHB1, CTSS, TNFSF4, PMAIP1, MS4A6A, OAT, ARG1, RPS27L, S100A8,
UTP14A, WNT2, LGALS9, ARHGEF2, MUC5B, COL5A2, RNF144A, NAT1, PI3, RIPOR2, RUNX1, MORC4, EYA2, TLR5, ALDH3B1, TPPP3, CYP3A5, S100A9, ANO1, DDIT3, SLC7A7, DDIT4, DSG2, SP140L, HDAC9,
FXYD3, APOC1, MLF1, LIMK2, BICD1, PHACTR1, NVL, TBC1D8, GYPC, PDZK1IP1, ENC1, LRRC15, PLEKHS1, ANTXR1, PLAT, CASP4, CXCL1, MME, KLF4, GREM1, GASK1B, CAPN3, IFI44, ATXN1
